# CPC006 SNUC4 6H-bms-536924-11.1

Organism: Homo sapiens
Source: Enrichr library LINCS L1000 Chem Pert
Set type: genes differentially expressed after treatment with a drug or compound
Resource: https://clue.io/

Up-regulated or higher (122):
CD164, AHCYL2, TM4SF1, PTMA, GPRASP3, MFSD1, DYRK2, ATP6V0A1, C6orf62, TOX4, SLC25A4, CUL9, DUSP3, LSM14A, ALDH7A1, CCR9, ITM2B, GAPDH, CMAS, SYT5, PMAIP1, MARS1, PATJ, CEP85, CDKN1A,
COPS8, ADAR, POLR2I, INO80B, COCH, CFAP68, MRM2, SLC25A46, PTPN21, LDB3, ETF1, SIGLEC8, TAX1BP1, FUBP1, GHRHR, BMAL1, CAPNS1, KRIT1, SYNRG, KLK13, P2RY2, HLTF, CDK13, IDH3B, AGL,
ASB4, INTS9, APOOL, EFHD1, KCNK5, OSBPL7, SMYD3, ITGA7, MVB12B, ZNF768, ATN1, NPHP4, ATXN2L, HSPA13, KNG1, DENR, NR3C1, SPICE1, THRA, CD33, MTCL1, AOX1, H4C4, ALG12, CRK,
TAOK2, MTERF3, APOE, CLCNKB, LOC100505960, PLEKHH3, FOXRED2, CRCT1, ZNF365, EPHA3, ITGA4, CAPN9, IL1R1, ALDH1L1, TAF1D, CRX, ITPKA, DKFZP434A062, DLEC1, PWP1, BBS10, ZNF329, BAX, HDC, NCR1,
BCL6, COPS7B, ANAPC5, KBTBD11, NRTN, CACNB2, FSD1, ACOX1, OGT, TM9SF1, H2BC8, KDM4C, UCP3, PIP4K2A, FTSJ1, CDKN1B, NPR2, NMT1, ANKRD10, BCAR3, NPAS1, XPNPEP2

Down-regulated or lower (78):
- AGRN (agrin)
- AHNAK (AHNAK nucleoprotein)
- AKR1C1 (aldo-keto reductase family 1 member C1)
- AQP1 (aquaporin 1 (Colton blood group))
- ARHGAP35 (Rho GTPase activating protein 35)
- ARL6IP4 (ARF like GTPase 6 interacting protein 4)
- ARPC2 (actin related protein 2/3 complex subunit 2)
- ASMT (acetylserotonin O-methyltransferase)
- ASPH (aspartate beta-hydroxylase)
- ATP5MJ (ATP synthase membrane subunit j)
- ATP6V1E1 (ATPase H+ transporting V1 subunit E1)
- ATXN7L1 (ataxin 7 like 1)
- B4GALT7 (beta-1,4-galactosyltransferase 7)
- BAZ2A (bromodomain adjacent to zinc finger domain 2A)
- BBS4 (Bardet-Biedl syndrome 4)
- BCL7A (BAF chromatin remodeling complex subunit BCL7A)
- BGN (biglycan)
- BNC2 (basonuclin zinc finger protein 2)
- BRWD1 (bromodomain and WD repeat domain containing 1)
- CACNG4 (calcium voltage-gated channel auxiliary subunit gamma 4)
- CCL18 (C-C motif chemokine ligand 18)
- CD24 (CD24 molecule)
- CD55 (CD55 molecule (Cromer blood group))
- CD86 (CD86 molecule)
- CD8A (CD8 subunit alpha)
- CEBPE (CCAAT enhancer binding protein epsilon)
- CELSR3 (cadherin EGF LAG seven-pass G-type receptor 3)
- CIB2 (calcium and integrin binding family member 2)
- CLCA2 (chloride channel accessory 2)
- CLDN7 (claudin 7)
- CLN5 (CLN5 lysosomal BMP synthase)
- CNMD (chondromodulin)
- CNPPD1 (cyclin Pas1/PHO80 domain containing 1)
- CNTNAP1 (contactin associated protein 1)
- COL6A1 (collagen type VI alpha 1 chain)
- COL8A1 (collagen type VIII alpha 1 chain)
- CORIN (corin, serine peptidase)
- CYP3A43 (cytochrome P450 family 3 subfamily A member 43)
- DAXX (death domain associated protein)
- DBNDD1 (dysbindin domain containing 1)
- DDX49 (DEAD-box helicase 49)
- DFFB (DNA fragmentation factor subunit beta)
- DHRS2 (dehydrogenase/reductase 2)
- DIAPH2-AS1 (DIAPH2 antisense RNA 1)
- DNASE1L1 (deoxyribonuclease 1 like 1)
- DPYD (dihydropyrimidine dehydrogenase)
- DYRK1B (dual specificity tyrosine phosphorylation regulated kinase 1B)
- EBAG9 (estrogen receptor binding site associated antigen 9)
- EIF2B3 (eukaryotic translation initiation factor 2B subunit gamma)
- EIF2S2 (eukaryotic translation initiation factor 2 subunit beta)
- EIF4A1 (eukaryotic translation initiation factor 4A1)
- ELAC1 (elaC ribonuclease Z 1)
- ERBIN (erbb2 interacting protein)
- FOXG1 (forkhead box G1)
- GNA14 (G protein subunit alpha 14)
- GPR22 (G protein-coupled receptor 22)
- HCG4B (HLA complex group 4B)
- HHEX (hematopoietically expressed homeobox)
- IFT122 (intraflagellar transport 122)
- IGFBP1 (insulin like growth factor binding protein 1)
- IGFBP2 (insulin like growth factor binding protein 2)
- NCKAP1 (NCK associated protein 1)
- PAPPA2 (pappalysin 2)
- PRB1 (proline rich protein BstNI subfamily 1)
- PSMC6 (proteasome 26S subunit, ATPase 6)
- PVRIG (PVR related immunoglobulin domain containing)
- PXN (paxillin)
- RBPMS (RNA binding protein, mRNA processing factor)
- REX1BD (required for excision 1-B domain containing)
- TDP2 (tyrosyl-DNA phosphodiesterase 2)
- TDRD3 (tudor domain containing 3)
- UBE3B (ubiquitin protein ligase E3B)
- WASHC3 (WASH complex subunit 3)
- ZNF862 (zinc finger protein 862)
- ZSCAN18 (zinc finger and SCAN domain containing 18)
- ZSCAN2 (zinc finger and SCAN domain containing 2)
- ZSCAN5A (zinc finger and SCAN domain containing 5A)
- ZSWIM1 (zinc finger SWIM-type containing 1)
